Gene list: Gxe demonstrating snvs promoter interaction, PMC4052096 (Table2)
Species: Homo sapiens
Database: Enrichr library Table Mining of CRISPR Studies
Study: PMC4052096
Set type: hits from tables of published CRISPR screens

Genes (14):
APOLD1, CSMD3, EYA2, FAM174B, LEO1, MAGEB18, MCAT, PDXP, PSME4, RPL36A, TAC1, TSPAN2, VIPR1, VPS51
